# Insoluble Proteins Decreased In Cerebellum Of 12 Wk R6/2 Mice Vs WT PMID29166617

Organism: Homo sapiens
Source: Enrichr library HDSigDB Human 2021
Set type: gene signatures collected for Huntington's disease research
Resource: https://www.hdinhd.org/

Genes (15):
- BRK1 (BRICK1 subunit of SCAR/WAVE actin nucleating complex)
- CARS1 (cysteinyl-tRNA synthetase 1)
- CAVIN2 (caveolae associated protein 2)
- EXOC4 (exocyst complex component 4)
- GNG7 (G protein subunit gamma 7)
- INPP5E (inositol polyphosphate-5-phosphatase E)
- MAPK1 (mitogen-activated protein kinase 1)
- NUP153 (nucleoporin 153)
- PPP1R14C (protein phosphatase 1 regulatory inhibitor subunit 14C)
- RNF126 (ring finger protein 126)
- RTN1 (reticulon 1)
- SCAI (suppressor of cancer cell invasion)
- STT3B (STT3 oligosaccharyltransferase complex catalytic subunit B)
- SUGT1 (SGT1 assembly cochaperone of MIS12 kinetochore complex)
- VAPA (VAMP associated protein A)

Study: PMID:29166617
